Gene list: Clofarabine_SNU-1
Species: Homo sapiens
Database: Harmonizome dataset Tahoe Therapeutics Tahoe 100M Perturbation Atlas
Description: Clofarabine perturbation in SNU-1 cell line (Tahoe Therapeutics)
Set type: drug perturbation
Association: gene-drug perturbation associations by differential expression of gene following drug perturbation
Measurement: gene expression by RNA-seq

Increased expression (100):
PTMA, RPS6, RPS3, PPP3CA, RPS8, EIF4A2, NPM1, RPS12, RPL37A, HNRNPA2B1, B2M, RPL26, RPS2, RPS19, GOLGA4, RPL36, ENO2, HSP90AB1, BNIP3, RPL35A, MT2A, RPL14, CENPF, HDGF, RPL19,
RPL13A, RPLP2, HSP90AA1, SRRM2, PPP1R15A, RPL18, TMF1, SMC3, SET, MYL6, DSCAM, AKAP9, GOLGB1, APLP2, RPL31, HNRNPA1, BRD2, RPS27A, PFN1, PCBP2, FTL, EEF1G, CD47, RPL9, RPL37,
RPL23, RPL12, HSP90B1, KMT2E, KTN1, RPS29, LUC7L3, RPS27, RBM25, MKI67, RPS17, PNN, RPL34, DSTN, PDIA6, RSRC2, TOP2A, LDHB, SRSF11, SRRM1, SPTBN1, YBX1, TPR, BNIP3L, HMGB2,
CTNNB1, RACK1, RPL7, RFC3, EZR, SMC4, ANP32B, RPS21, DNAJC5, RPL35, PSMA7, RPL17-C18orf32, TMED9, TXNIP, RYK, VMP1, UBA6, S100A9, RPL3, RPL10A, RAD18, NDRG1, PRP4K, RPL21, ANXA1

Decreased expression (100):
GAPDH PDE4D EGFR VCL PKM FOXP1 HSPA5 EEF2 TXNRD1 ADAM10 IMMP2L MINDY2 NFAT5 TPT1 NBEA RTN4 AHNAK ZBTB20 GCNT1 NFE2L2 ENOX1 NF1 ERO1A B3GALT1 OSMR
TJP1 INPP4B TBL1XR1 PYGB FLNB USP34 PABPC1 STAT1 EML4 EXOC6B ATP9B ANKRD17 ACTG1 NPAS2 ANK2 ZFAND3 CCND1 SPRY4 HDLBP SERPINB1 EFNA5 ARL4C BRAF DPYD SLC38A2
ACACA DOCK3 GLI2 SLC7A1 IARS1 RHBDD1 DLG1 MAP4 MTHFD1L GNAS CDC42BPA ADNP SMYD3 EXT1 ZMYND8 NCEH1 SSBP2 RBMS3 ENOSF1 DGKH STRN3 GLI3 VPS13A TNPO1 CD55
KHDRBS1 PAN3 TNFRSF11B TCF12 TMSB4X SPIDR IGF1R LOC112694756 NT5C2 EIF4G3 SPRED2 CYB5B ARB2A CEP95 RERE VDAC1 TRIP12 ALDH3A2 LOXL3 PRUNE2 ARL15 UBE2V1 BRWD1 ZEB1 PARP14
